Organism: Homo sapiens
Source: Enrichr library L1000 Kinase and GPCR Perturbations
Set type: genes differentially expressed after knockdown, knockout, mutation or overexpression of the named gene
Resource: https://clue.io/

Up-regulated or higher (300):
SCN10A, ST8SIA4, PACS1, ZNF287, CSDE1, RC3H2, FSCN2, CCDC82, GOLGB1, KCNE1, TAOK2, CPLANE2, BET1L, ADRA1A, DHRS12, MAP1A, CES1, KLHL35, CERNA1, TLN2, NPY4R, FLRT1, RND3, RARS2, SCAND2P,
MATN4, PCDHA2, DTNA, ADORA1, ZNF780B, VPS54, MYO7B, PROP1, CCKAR, RASSF7, RNF8, DRD2, HES2, IQSEC3, FEZF2, RNF216, EPB41, CCZ1, WDTC1, WNT6, PURG, GMEB2, TAGLN, EPB41L5, IFT54,
NEUROD4, APOE, ATF7, CHRNA4, SLC39A9, TUB, PRDM11, ARFGAP1, HCG4B, PTPRJ, GP5, PSG11, ROS1, CREBZF, ZFAND3, RBMY2FP, SNX13, TEX261, ZNF484, GPR27, TSPY1, TRMT44, DIAPH2-AS1, DRICH1, GSTT4,
PRKCQ, KANSL3, DIDO1, OR2J3, TBC1D22B, LCMT2, TEX15, BCL2L10, SEL1L, PAPOLB, AKT2, ATXN8OS, POGLUT1, HRH4, POFUT2, TRBV10-2, SCRT1, GP6, NPY2R, MPIG6B, ZNF343, ZPR1P1, GUCA1A, NCS1, EDA2R,
CDK13, IRGQ, PHF14, COL4A3, MAPK14, TRIP11, PPARA, CASR, URB1, CLCC1, PMFBP1, CHRNB2, B3GALT5, TMEM160, PCDHGA11, NYX, OR6A2, DLG1, MGC2889, CA5B, PLA2R1, CLK3, MYO3A, KIR2DL3, SPAM1,
KNL1, MAP3K19, GRIK3, HLA-DRB4, THRA, DISC1, SP4, GPR75, RASSF8, KRTAP1-3, PSORS1C1, GTF3C2, TLL1, GPR32, PRDM5, ASH1L, HDLBP, GOSR2, NCKIPSD, ACOX1, ZZEF1, PPBPP2, KCNIP1, PSPN, OPN1SW,
DRP2, COL11A2, SLCO5A1, CDH9, MCCC1, TAF6L, ADAMTS6, EDIL3, OR10J1, ZBTB40, KRT38, IMPG1, NINJ1, MAU2, OR1G1, FBXO4, USP29, OR2J2, ZBTB33, HNF4A, FAM162A, IFNA1, RITA1, FLJ20712, FBXO22,
CRYBA1, HR44, ASCL3, RNASEH2B, TRHR, NCLN, GPR132, BFSP2, AMELX, RARB, PVT1, CDH20, PDX1, SLC8A1, PDHA1, SP3P, ARIH1, RNASEL, PRDM16, XPO4, OSBPL7, PCDHGA9, FAS, SLC25A42, GPC1,
CIITA, ADRA1B, MUC8, LRIT1, DOCK5, TP53I11, ADGRB3, GPR157, CNTNAP3B, IL22, SSTR4, RASA3, GPR12, SGSM2, ZBTB3, CDC14A, JPH2, TPT1P8, KIF25-AS1, NPFF, SLC9A3, ZNF41, EPHA5, FGFR2, GRM8,
STOML1, GPR85, RUNX2, PLCE1, ATP6V0A1, FCGR1A, PPP1R10, HSPA4, SLCO1A2, HCN4, GPATCH1, SCRN3, PAX4, RAB9BP1, NR1I2, KRT19P2, CYP2U1, SMG6, MATN1, KCNC3, ANAPC13, CYP7B1, NPVF, GABRQ, CCDC40,
ZSCAN32, PEX16, PIWIL2, TAL1, LATS1, JMJD4, CHRND, PPP2R2B, PDPR, DLGAP2, FFAR3, IFNA2, LOC441601, KCNJ10, ZNF79, CADM4, ZNF589, CALCR, PPARD, OR2F2, N4BP2L1, LOC100506469, SEMG2, ULBP1, DHX34,
IDS, WRNIP1, PSKH1, KCNE2, HIPK3, EXTL1, PDE7B, KLHL28, NUS1P3, PDE6A, PPP4R2, CCDC85C, CHIA, FSTL4, AP4E1, ZNF480, GSC2, BTNL3, TCP10L3, OPRM1, MC5R, GPR137, PPP6R3, F2RL2, RNF40

Down-regulated or lower (300):
BNIP1, DOP1B, KDM8, CASP5, F2RL3, GLP1R, KIF20B, EXOG, ZIC4, KIF24, DCLK2, IFNA6, RAE1, RFX2, SIRT1, ZNF639, PRPSAP2, NTAQ1, RABIF, KCND3, BRSK2, GRIN2C, CZIB, NCAPH2, NELFA,
UBE2D2, HFE, PNLIPRP1, TBX6, AURKC, AZGP1P1, TARS2, ESPN, BTG4, GPR162, LRRC40, RBMS2, CCNE2, GTF2E2, MSH6, CFAP410, NUP188, UBE2N, HNRNPA1, FAIM2, CAMSAP1, HDAC2, SHBG, BLTP3B, PRSS22,
ARNT, CNOT8, ELP6, RBL1, SLC66A1, PRDM4, GML, DCTN2, ZFYVE16, KCNK7, EWSR1, HMGXB4, ATG12, MAPK8IP3, LY6G5C, CBX8, PATZ1, SLC6A7, IL16, FBXO24, TSC2, CHTOP, FAM149B1, QRICH1, MADCAM1,
SLC1A6, TIGAR, MTMR8, CHAF1B, TIMM50, ZNF710, IAPP, ASMTL-AS1, KCNV2, PHF24, KSR1, TUBA8, TRD, ZNF821, BTBD7, LYZL6, SCN5A, PRKCG, H3-3B, ANKS1B, CPLX2, PYGO1, CDC20, RPS3, MCMBP,
DONSON, GNG13, GEMIN8, CFL1, SLC15A1, TAF5, KATNA1, OAZ3, GOLGA2, RPL30, CYRIB, ZCCHC10, STUB1, NRIP2, EN2, ADAM30, ACIN1, GAPDH, SNX3, ABCB11, MCM9, PRDM13, LENEP, CARD10, PAIP1,
TRMT9B, PPP1R2C, HTR1D, EYA3, RORC, RABGGTA, TMEM212, CCHCR1, RGS12, DNAH2, ZNF207, INTS7, DYM, VN1R1, GABRA6, PWP1, PAOX, KLF17P1, HSF2, LOC100131532, ASMT, GPATCH4, VIM, IFNA4, COLQ,
UBA3, GNB1L, ANKMY1, HNRNPM, PSMD6, ALDOAP2, NMT2, H6PD, ABT1, AP1B1, ARHGEF15, HPF1, NEK2, TNKS, TIMM17A, HDAC6, SPTBN4, LARP7, TUBA3C, PSMD9, LMBR1L, ERCC3, CNPY3, SNCB, RALB,
ATN1, PISD, PXDN, PKNOX1, CDK1, BRAP, METAP2, NOL12, FGF17, FNDC8, TFIP11, SRPK2, NRF1, CHRNA6, FOXL1, TBP, TUBB4A, ACAD10, MAGEB1, CCDC57, SFI1, SLC6A5, KCND1, KLF12, SNX4,
ALKBH4, C5AR2, FUT2, LHX1, ATP11A, ANKRD34C, ZNF384, RAB7A, SERPINB8, PIWIL1, THOC5, SCN2B, CDKN2A, HS3ST3B1, EXOC6B, TWF2, MKRN2, TMEM151B, RAD51, AMBN, CHRD, PBRM1, FANCA, ACHE, RBM48,
SRP19, CCNA2, SIGLEC5, ZBTB39, OPRL1, RPL3, LRRC23, RAN, ELL, KIF3A, GRM4, OR12D2, NUP54, NDUFA9, TEX11, IBTK, CDK7, RPS12, PKD2L1, DENND6B, ELAC1, UTF1, CDC25C, CAMKK2, HS3ST1,
TSNAXIP1, SUPT7L, PGK2, YTHDC2, CEP135, SNX2, SHMT1, GNAT3, KLK15, PTTG3P, HTR1A, VEZT, F10, RPS29, PRKN, NEURL1, TIAM1, IRS4, KANK3, PSMB1, GMEB1, STX7, SETDB1, POU2F2, WSCD2,
FGF6, BTF3, SOX30, RPS15, TTC28, MADD, HTR5A, TRPC3, ERBIN, WIF1, C14orf93, UNC93A, YJU2, LINC01565, TRIM26, KHDRBS1, CFAP74, COQ3, RPL18, ITIH4, CDK5R1, CEP43, LOC100287483, UCP3, INCENP

Gene set: CDK7 knockdown 96h HA1E
